Hypoxia C0242184 human GSE4483 sample 440
Homo sapiens, Enrichr library Disease Perturbations from GEO

Study: GSE4483
Set type: genes differentially expressed in disease samples or models against controls
Resource: http://www.ncbi.nlm.nih.gov/geo/

Up-regulated or higher (325):
RBPJ, SECISBP2L, RPS6, PSD3, RPL39, PFKP, ENO2, CDKN1B, KIAA1191, GALNT17, RND3, ADM, ZMAT3, FOXG1, HP1BP3, RPL11, NDRG1, TMEM163, PDK1, RPL35A, CAPNS1, LOC100508342, ITM2B, IGFBP5, GPM6A,
TPT1, CAMLG, PJA2, PGM1, RPS4X, RPS7, GNS, S100A6, HLA-DRB5, SLC38A2, SLC16A1, MORF4L1, RPS20, BIRC2, ARL4C, TENT5B, FOXO6, AKAP12, GADD45A, ATP6AP1, RPL32, ALDOA, PFKFB4, KTN1, CDON,
RPS11, CNTNAP1, PRSS23, BCL6, HLA-DRA, VEGFA, GABARAP, HUWE1, FHL1, PRPH, RPL27, TMED2, TMEM45A, FAM162A, BNIP3, RNF19A, LAMP2, SLC2A14, SERPINA3, HERPUD1, RPS18, TPI1, SFRP4, AARS1, RPL9,
CRYAB, CTNNA1, RPS19, ZNF12, IGFBP2, PGK1, PPFIA4, TMSB4X, EIF3L, BASP1, RPL30, RPL7, GPR137B, RPL22, RPLP1, ADD3, EGLN1, SLC5A3, PROM1, P4HA2, ENO1, DDIT3, APP, RPS12, KISS1R,
CDKN1A, RPS29, ANXA5, PLOD2, RPS8, CCNG1, MAN1C1, MIF, RPL34, TOMM20, RPL19, LGALS3, RNF11, CANX, CXXC5, GNG5, CLIC4, EEF2, TRAM1, HLA-C, SLC39A10, HLA-A, BTG1, CAV2, IGFBP3,
IARS1, RPL24, COL4A1, ARRDC3, RPLP2, IGFBP7, LAPTM4A, DDIT4, PGAM1, CCDC47, CD44, SYTL2, VLDLR, CAMK2N1, RPL37, ARLN, CA12, ANGPTL4, RLF, SLC47A2, RPSA, KIF5B, LRRN1, DNER, NUDT4,
RPL3, GABARAPL2, MTCH1, PTPRF, MALAT1, IRS2, LPCAT1, SCARB2, EPB41L4A-AS1, LOC100288985, GOLGA8H, LIPG, NPC2, H1-0, GATM, ZFAS1, CEBPB, OAZ1, GPI, MEST, RPS13, DENND5A, GYS1, CLK1, MXI1,
SMS, RPLP0, RPL23A, SCD, SERINC1, CHI3L1, VKORC1, SLC15A4, RPL4, TIPARP, PABPC3, ARL6IP5, CD9, PGRMC1, TAF7, PAM, RPS27, MAPK6, SRPX, GAPDH, LOX, NME7, RPS23, ZNF292, XPOT,
SEC61G, AK4, TSPAN5, COLEC12, PPP1R18, JUN, PLAU, COL11A1, AGPAT5, EPDR1, RPL6, RAB6C, HILPDA, RRAGD, CEBPD, GJA1, AQP4, NORAD, HK2, PKM, OSMR, CCN1, RPS3, PLOD1, RPL13AP6,
XIST, P4HA1, ABL1, SLC2A1, RPS16, CFI, KDM3A, MYOF, PPP2CB, GARS1, ERO1A, EIF3E, RPL13A, FXYD6, B2M, FTL, STOM, HLA-B, LDHA, PRUNE2, CP, NARF, SLC25A36, SCN1A, RPS24,
NDFIP1, HSPA2, PNRC1, NFE2L1, RPLP0P6, BNIP3L, IER3, GALNT15, SLC1A3, ANKRD37, NACA, ADAM9, AP3S1, CLU, LOC100507328, LOC728825, S100A10, PTPRZ1, ID2, PSAP, ACLY, SLC16A3, TMEM47, MIR100HG, PXYLP1,
WSB1, EIF1, CAV1, ZFP36L2, RPL41, SPCS2P4, CNN3, PFKFB3, NEAT1, PPP1R3C, GBE1, MT-CO1, CARS1, SYPL1, LRP4, BHLHE40, UBE2E1, ID2B, PTX3, PRDX4, INSIG2, WDR54, SLC2A3, DYNLT1, PTTG1IP,
DNAJC1, CD99, DYNLT3, ATP2B4, HK1, PNMA2, SLC7A5, AHNAK2, KLF6, CHL1, LHX2, EEF1G, NRCAM, RPL12, SOX9, MFAP4, LONP1, SDCBP, RPL36A, RPS3A, NAMPT, LTAP1, LOC100131564, RPL36, RPS25

Down-regulated or lower (275):
LRRN3, NNAT, CXCL14, FBN2, PSMA6, KPNA2, PALLD, RNPS1, MCM6, ZWINT, SRSF11, BEX1, DPM1, MYL6, SRP14, COPB1, COL1A1, LASP1, DCAF6, RPS4Y1, CALR, CCND2, PBK, ANXA2P2, IFIT1,
CDO1, CTBP1, PSMD1, CYP1B1, YWHAZ, SNRPB, RNASEK, TRMT5, LDHB, DDX39A, IFITM1, VCL, NES, SRRT, MT-ND4, PFN2, HSPA1A, CD59, H3P6, SFPQ, RPN2, SETP4, HIF1A, GLO1, NBPF11,
TUBA1C, THBS1, PDP1, PFN1, FOLR1, CCL2, MAGED1, OPHN1, NME1, CD81, KHDRBS1, RBMX, PKD2, RPL37A, A2M, SLC16A9, NQO1, SNURF, NDUFS2, NOP10, XRCC5, PSMD2, SLC35F1, MAP1B, DCBLD2,
HYOU1, PABPN1, NUCLEOLIN, CRISPLD1, MT-ND3, ABAT, UBB, MIR1244-3, NCAPD3, MCM2, FABP7, UBE2N, UCHL1, CYFIP1, HMGB1, GNAI2, COX8A, PAN3, TALDO1, COLCA1, SHC1, NDUFS6, PTMA, RAN, PCLAF,
ISG15, MLLT11, VCP, IFITM3, EFNB2, UBE2S, SRSF6, PEG10, SETD1B, DLK1, XRCC6, PSMA1, CCT2, PDIA4, NDUFA12, CKS2, ARRDC4, EIF4A1, ENC1, HES6, HERC2P9, EGR1, JTB, CDK5RAP3, MYL12B,
RPL35, H2AZ2, PCDHGA11, MELK, ADAMTS16, SLC25A5, CBX5, MLH1, MPDZ, TOP2B, MT-CO2, PSMB3, TUBA1B, HTRA1, DEK, KIF18B, MT-ND2, RBBP8, SRSF2, OR7E104P, PSRC1, EMC4, PSMA4, MTHFD1, COX4I1,
S100A16, COX6C, UBA1, RPA2, COL1A2, ACTB, ITM2C, LAPTM4B, HNRNPH1, PCNA, TUBB4B, PPIA, NUSAP1, MT2A, TMSB15A, NPY, CDK1, HMGN2, ATP1B3, IFI44L, IRF2BPL, MT-ATP6, HNRNPR, ATP1B1, SRSF5,
NDUFB9, UBC, PARK7, ACTG1, LAP3, UQCRQ, PTTG1, PSMC3, TUBB, CRH, PRC1, FHL2, RBBP7, NBPF14, MX1, DAG1, FKSG49, CIRBP, CFL1, ERH, PSMD14, HSPA8, PLD3, SET, PUF60,
MANF, HNRNPA1, SST, COXFA4, H2AZ1, PRDX1, MT-CO3, MIMS2, DDX5, CDCA7, HSP90AA1, HSPH1, GABBR2, TMEM181, ATP1B2, LOXL1, SPATA24, NEDD8, UHRF1, CTNNB1, PSME2, KIFAP3, GANAB, SNAPIN, NBPF15,
DNAJA1, SOX11, LOC158960, DTX3L, CBX6, USP11, R3HDM4, RRM1, PDIA6, TUBA1A, AHRR, ACADM, HMGN3, UQCR10, TNFRSF1A, ATP6V0E2, LMNB1, DDX39B, ITGA7, HACD3, PPIB, MARCKSL1, UBLCP1, CD63, MSN,
GMNN, NUAK1, PRDX6, RRM2, DNMT1, DHX9, SMC4, TMA7, LOC100507625, RACGAP1, HNRNPAB, TMTC2, MACF1, LINC00520, SDC3, LRRC8A, ADH5, SPARCL1, NBPF9, PTMAP5, TOP2A, EXTL2, PRMT1, CHCHD2, IFI6
